Gene set: Dinoprost
Species: Homo sapiens
Database: Enrichr library Proteomics Drug Atlas 2023
Set type: proteins whose abundance changes after treatment with a compound
Resource: https://www.nature.com/articles/s41587-022-01539-0

Up-regulated or higher (143):
ABCB11 ACD AGTRAP AKIRIN2 AKNA ALDH1L2 ALG10B ALG11 AMPD1 ARB2A ASTE1 ATF1 ATL1 AZGP1 B4GALT3 BHLHE40 BLOC1S5 BOD1 BRD10 BRF2 CASTOR2 CCAR2 CCDC85B CCND3 CDCA4
CDK10 CEP104 CLIP4 CLTCL1 CNOT7 COL6A3 CTDSP1 DCLRE1C DDN DES DHRS11 DOP1A DPYSL2 ELFN1 ERICH5 FAM20C FBXL17 FBXW2 GFOD2 GPN3 GPRASP2 IFT70B INPP5J ITPKA KHK
KIAA0586 KLHL15 KLHL29 KMT2B KMT5C KRT222 KRTCAP3 LAMA2 LRFN1 LRFN3 LRRC28 LSM3 LTBP1 MEF2A MFAP3L MROH6 MUL1 MYO15A MZT2B N4BP2L2 NDFIP1 NLRC3 NPHP4 NR1D2 NRBP2
OASL PCNX1 PDE5A PDIK1L PEX13 PFDN1 PIGH PIGL PIGU PITX1 PLEKHA4 PRKCQ PXYLP1 RAD51D RCBTB1 RNF181 RUFY3 RUNDC1 SAXO6 SBSN SCG2 SH3BP5 SH3BP5L SH3YL1 SHC4
SIGIRR SIKE1 SIPA1L2 SLC12A4 SLC2A13 SLC38A1 SLC9A1 SMCR8 SP140L SPEG STARD3 STXBP6 TELO2 TEP1 TIMM10 TMCC1 TMEM135 TMEM98 TNFAIP3 TPGS1 TPGS2 TPM1 TSPAN31 TTC14 TTLL5
TUB UBE2A UGCG UHMK1 UNC93B1 USP31 VASN ZBED6 ZDHHC8 ZNF267 ZNF316 ZNF428 ZNF48 ZNF587B ZNF628 ZNF776 ZNF888 ZRANB1

Down-regulated or lower (147):
- PPP2CA (protein phosphatase 2 catalytic subunit alpha)
- KLHL25 (kelch like family member 25)
- CBX7 (chromobox 7)
- LGALSL (galectin like)
- CYB5R2 (cytochrome b5 reductase 2)
- ST3GAL4 (ST3 beta-galactoside alpha-2,3-sialyltransferase 4)
- BRWD3 (bromodomain and WD repeat domain containing 3)
- TTC7B (tetratricopeptide repeat domain 7B)
- PLA2G15 (phospholipase A2 group XV)
- ZNF417 (zinc finger protein 417)
- ZBTB4 (zinc finger and BTB domain containing 4)
- MED19 (mediator complex subunit 19)
- ARHGAP42 (Rho GTPase activating protein 42)
- MIEN1 (migration and invasion enhancer 1)
- GID4 (GID complex subunit 4 homolog)
- PIM3 (Pim-3 proto-oncogene, serine/threonine kinase)
- ANKRD40 (ankyrin repeat domain 40)
- MFAP3 (microfibril associated protein 3)
- CLTA (clathrin light chain A)
- SYNE4 (spectrin repeat containing nuclear envelope family member 4)
- PALM (paralemmin)
- CST6 (cystatin E/M)
- ZNF780A (zinc finger protein 780A)
- NOVA2 (NOVA alternative splicing regulator 2)
- XBP1 (X-box binding protein 1)
- CHRD (chordin)
- TET2 (tet methylcytosine dioxygenase 2)
- CALHM2 (calcium homeostasis modulator family member 2)
- HRH1 (histamine receptor H1)
- MYOM2 (myomesin 2)
- TMEM208 (transmembrane protein 208)
- GPRC5C (G protein-coupled receptor class C group 5 member C)
- FGB (fibrinogen beta chain)
- SSR3 (signal sequence receptor subunit 3)
- PLEK2 (pleckstrin 2)
- PEX5 (peroxisomal biogenesis factor 5)
- SEC61A1 (SEC61 translocon subunit alpha 1)
- HAUS1 (HAUS augmin like complex subunit 1)
- MORC4 (MORC family CW-type zinc finger 4)
- ING4 (inhibitor of growth family member 4)
- ALKBH5 (alkB homolog 5, RNA demethylase)
- NDUFAB1 (NADH:ubiquinone oxidoreductase subunit AB1)
- PDZD11 (PDZ domain containing 11)
- ATG4D (autophagy related 4D cysteine peptidase)
- PARD6A (par-6 family cell polarity regulator alpha)
- RPLP1 (ribosomal protein lateral stalk subunit P1)
- METTL22 (methyltransferase 22, Kin17 lysine)
- PPP4R4 (protein phosphatase 4 regulatory subunit 4)
- NARS2 (asparaginyl-tRNA synthetase 2, mitochondrial)
- POMT1 (protein O-mannosyltransferase 1)
- SLC39A3 (solute carrier family 39 member 3)
- MLXIPL (MLX interacting protein like)
- FSIP2 (fibrous sheath interacting protein 2)
- CCHCR1 (coiled-coil alpha-helical rod protein 1)
- AP1S2 (adaptor related protein complex 1 subunit sigma 2)
- EXTL2 (exostosin like glycosyltransferase 2)
- SLC19A2 (solute carrier family 19 member 2)
- CELSR3 (cadherin EGF LAG seven-pass G-type receptor 3)
- TBC1D1 (TBC1 domain family member 1)
- FAM53C (family with sequence similarity 53 member C)
- MERTK (MER proto-oncogene, tyrosine kinase)
- SLC7A1 (solute carrier family 7 member 1)
- TM7SF3 (transmembrane 7 superfamily member 3)
- F13A1 (coagulation factor XIII A chain)
- UBQLN2 (ubiquilin 2)
- DCDC1 (doublecortin domain containing 1)
- LYSMD3 (LysM domain containing 3)
- MANEAL (mannosidase endo-alpha like)
- IL10RB (interleukin 10 receptor subunit beta)
- PRXL2A (peroxiredoxin like 2A)
- HM13 (histocompatibility minor 13)
- ADSS1 (adenylosuccinate synthase 1)
- ZXDC (ZXD family zinc finger C)
- ABTB2 (ankyrin repeat and BTB domain containing 2)
- PRSS12 (serine protease 12)
- LAMA5 (laminin subunit alpha 5)
- DYNLT3 (dynein light chain Tctex-type 3)
- AIF1L (allograft inflammatory factor 1 like)
- MTMR4 (myotubularin related protein 4)
- DDAH2 (DDAH family member 2, ADMA-independent)
- IFI30 (IFI30 lysosomal thiol reductase)
- PIGA (phosphatidylinositol glycan anchor biosynthesis class A)
- RAB19 (RAB19, member RAS oncogene family)
- UQCRH (ubiquinol-cytochrome c reductase hinge protein)
- EXT1 (exostosin glycosyltransferase 1)
- RPE (ribulose-5-phosphate-3-epimerase)
- DOLK (dolichol kinase)
- CGNL1 (cingulin like 1)
- MPHOSPH9 (M-phase phosphoprotein 9)
- SLCO4A1 (solute carrier organic anion transporter family member 4A1)
- NAT1 (N-acetyltransferase 1)
- TSPAN4 (tetraspanin 4)
- RBKS (ribokinase)
- SGSM3 (small G protein signaling modulator 3)
- ESCO2 (establishment of sister chromatid cohesion N-acetyltransferase 2)
- ZNF76 (zinc finger protein 76)
- AKR1B1 (aldo-keto reductase family 1 member B)
- HAUS7 (HAUS augmin like complex subunit 7)
- LSM10 (LSM10, U7 small nuclear RNA associated)
- HOXB7 (homeobox B7)
- TMEM63A (transmembrane protein 63A)
- SLC25A29 (solute carrier family 25 member 29)
- EGR1 (early growth response 1)
- PTRHD1 (peptidyl-tRNA hydrolase domain containing 1)
- FGFBP1 (fibroblast growth factor binding protein 1)
- SYPL1 (synaptophysin like 1)
- SLC25A37 (solute carrier family 25 member 37)
- GPR180 (G protein-coupled receptor 180)
- GABARAPL1 (GABA type A receptor associated protein like 1)
- NOTCH3 (notch receptor 3)
- SLC35F3 (solute carrier family 35 member F3)
- ANGPTL4 (angiopoietin like 4)
- SGMS2 (sphingomyelin synthase 2)
- GPN2 (GPN-loop GTPase 2)
- ZBED2 (zinc finger BED-type containing 2)
- ATP5F1D (ATP synthase F1 subunit delta)
- KIAA0753 (KIAA0753)
- ARSB (arylsulfatase B)
- AP1S3 (adaptor related protein complex 1 subunit sigma 3)
- B4GALNT1 (beta-1,4-N-acetyl-galactosaminyltransferase 1)
- TGFB1I1 (transforming growth factor beta 1 induced transcript 1)
- FAM110C (family with sequence similarity 110 member C)
- CCDC110 (coiled-coil domain containing 110)
- POLH (DNA polymerase eta)
- ITGB1 (integrin subunit beta 1)
- SP110 (SP110 nuclear body protein)
- MTPN (myotrophin)
- DOHH (deoxyhypusine hydroxylase)
- ARHGAP26 (Rho GTPase activating protein 26)
- TMEM65 (transmembrane protein 65)
- ACTBL2 (actin beta like 2)
- EHD3 (EH domain containing 3)
- KRAS (KRas proto-oncogene, GTPase)
- SLC35B1 (solute carrier family 35 member B1)
- BNIP2 (BCL2 interacting protein 2)
- PSMG2 (proteasome assembly chaperone 2)
- TWF1 (twinfilin actin binding protein 1)
- TECPR1 (tectonin beta-propeller repeat containing 1)
- PTTG1IP (PTTG1 interacting protein)
- ATXN7L3B (ataxin 7 like 3B)
- HTT (huntingtin)
- ZNF121 (zinc finger protein 121)
- SEPTIN7 (septin 7)
- ANAPC10 (anaphase promoting complex subunit 10)
- ZNF823 (zinc finger protein 823)
- SRD5A3 (steroid 5 alpha-reductase 3)
- MOCOS (molybdenum cofactor sulfurase)
